Editors cattle sheep goats generated, PMC4882362 (Table1)
Homo sapiens, Enrichr library Table Mining of CRISPR Studies

Study: PMC4882362
Set type: hits from tables of published CRISPR screens

Genes (18):
- APC (APC regulator of Wnt signaling pathway)
- CD163 (CD163 molecule)
- CD1D (CD1d molecule)
- CMAHP (cytidine monophospho-N-acetylneuraminic acid hydroxylase, pseudogene)
- CSN2 (casein beta)
- DAZL (deleted in azoospermia like)
- GATA3 (GATA binding protein 3)
- GHR (growth hormone receptor)
- IL2RG (interleukin 2 receptor subunit gamma)
- LDLR (low density lipoprotein receptor)
- MSTN (myostatin)
- NPC1L1 (NPC1 like intracellular cholesterol transporter 1)
- PKD1 (polycystin 1, transient receptor potential channel interacting)
- RAG1 (recombination activating 1)
- RAG2 (recombination activating 2)
- RELA (RELA proto-oncogene, NF-kB subunit)
- TYR (tyrosinase)
- VWF (von Willebrand factor)
